Gene set: CRCGN010_HEPG2_24H:O04
Species: Homo sapiens
Database: Harmonizome dataset Carcinogenome Chemical Perturbation Carcinogenicity Signatures
Description: geldanamycin 2.5 um perturbation at 24 h in HEPG2 (Carcinogenome)
Set type: small molecule perturbation
Association: gene-small molecule perturbation associations by differential expression of gene following small molecule perturbation
Measurement: gene expression by L1000 assay

Increased expression (1000):
P4HA2 HSPA1A UBE2L6 H2BC21 DUSP14 CDK7 ABL1 LCN2 STIMATE TM9SF2 FOXO4 HSPB1 TNIP1 FRS2 TIMP2 BAG3 BPHL DHRS7 FOXJ3 PRKCD DNM1L BNIP3L TP53BP2 ATP11B CYTH1
H2BC12 TM9SF3 BIRC2 TXNL4B PDLIM1 PPP1R13B FCHO1 CGRRF1 VAV3 FAM20B NOTCH1 LOC124907782 MYO10 ADI1 PTK2 HMGCR YPEL5 ASB7 NPDC1 RRS1 H1-5 FBXO7 EPN3 USP7 MOK
RAB11FIP1 UBQLN2 LGMN SACM1L ZNF362 ATG16L1 PRKX EED EFCAB14 BLCAP NCK1 NCOA3 RFNG TERF2IP DNMT3A TESK1 USP3 TIMM22 GTPBP8 SPAG7 FLT4 H2BC14 STK10 CACNA2D1 SHB
PTPN14 MYEF2 CCNA1 CFLAR BACE2 HSPA1B STYK1 CLPX FASTKD5 PTPN1 FOXL1 CIRSR SMIM40 ATG14 PRCP RAB11FIP2 CEP97 ABHD4 TENT4A EPHB2 BAD MEST PRDX5 SRC ADAMTS8
FUT1 TMCO1 CSK TRAK2 IMPG2 ZDHHC7 ATP2C1 VGLL4 ZNF16 PAK4 BCL2L11 PTMS HUNK TLR3 BBX GPR18 WDR47 FOXD2 TAF13 IBSP HOXB3 SOX17 PHAF1 FABP2 OXCT1
TMEM109 SARAF SLC35A1 ORC4 GMPR HMG20B PNRC1 MYO5A BMPR2 TBC1D15 KLRB1 LAP3 CTSD RALGDS RNF11 ETS1 DDHD2 SPACA1 FBXO11 PKD2L2 TNFSF18 CSF1R THSD4 ZFHX3 H2BC3
E2F2 CARMIL1 ADGRG1 TEX10 ZKSCAN4 GHR FOXB1 UGDH NR3C1 RNF2 USP53 BEST2 PLA2G15 KCNA4 WASF3 DNAJC15 MMAB HMGCS1 TMEM212 LRPAP1 ARMCX4 INSL5 OSER1 ALOXE3 TNFRSF11A
RALB ACP3 CTNND1 ZKSCAN8 DNAJC28 XPO7 DGKB DGKE HOXA2 ZSCAN2 IFNAR1 VN1R1 RGPD1 CEP57 ZBTB7C GNB5 CYSLTR1 FAABTP ICOS NTAN1 PPM1A HPSE RNASE7 MBTD1 GTF3C3
UBE2L3 WNT7B PLA2G2F SESN1 KIRREL1 HACD3 RTF2 CHN1 RIPK4 IST1 TMEM50A OSGIN1 C5AR2 CEMP1 LOC122526780 BCL7B FBXO40 LBX1 PPP2R5E LPGAT1 TAPT1 SOCS2 PRDM10 GABARAPL2 DSTYK
IL2 SEMA6C NCK2 SEC14L4 ZFP69B CAMSAP2 SNX7 SIX3 HSD17B11 CHAC1 P2RY10 H1-3 ST8SIA2 ZNG1A RAD51B NDEL1 UCP1 FRMPD4 ANKMY2 WT1 TEF KHDRBS2 NHERF2 POU3F4 PRKN
PURG CCNK ZNF394 ARIH1 RASAL2 PTPN21 GNAI1 HMHB1 WDR82 SPOCK3 STX17 BIRC3 AP4E1 ZIC4 PIK3CA LBR TAPBP NDUFAF5 KIAA0408 MAPK1 GABRA3 PSMD9 KLF3 IFNA6 GLUL
ENTPD2 GABRG3 GRN DAZAP2 BCO1 EFNB1 TBC1D22B PBOV1 THNSL1 CASS4 SPRYD7 ZFYVE9 GDPD5 FOXD1 MAPKBP1 DCAF6 MLNR GJD3 LINC02854 ULK1 LRRC49 RNF125 SGCB OSBPL9 ARL4C
PARP1 IL1B CD200R1 GBX2 SSTR2 MSRA SLITRK2 COL2A1 INHA MAIP1 SOX18 DUSP21 P2RX2 MBTPS1 ADRA1B IL3 RAP1A GNRH1 CAB39 TBR1 NUAK2 AP1G1 ANO10 BTBD7 HTR1E
TRIM49B ETV3 TAB1 SETD2 MKRN1 CLDN14 CLDN5 PDIA3 IL26 SORBS1 POU6F2 B3GALT1 KAT6A ATP6V1H CNOT8 MKRN3 GLRA1 ANO2 CRYGC GRHL2 TNNT1 FNBP1 GPR85 TULP1 H1-4
SNX3 ANXA11 SLC28A2 METTL16 AMBRA1 MACO1 ZBTB10 JUP HOXB2 GADD45G VSX1 EPB41L4A PAGE4 ZNF263 RNF19A NKX3-2 SKP1 SYF2 UVRAG ANKRD11 MFSD6 TRIM11 ACVRL1 PRDM9 NCOA2
BCAM XCL1 PRMT8 FBXO31 PTPRS CHERP CAMK2N1 FGF12 CLEC1A YARS2 B3GALT2 PLXNA2 IKZF2 RGCC ZBTB3 TIAM1 LPAR6 NEU2 IGF2BP2 FBXW11 PDE5A ZNF460 CCT8L2 FZD1 RGS10
VHL BDKRB1 CCT8 PPP2R5A FZD2 ERP44 TFAP2A SYNGR3 DLL3 ZNF675 TBPL1 IMPG1 BRSK2 LAPTM4A TAS2R7 WLS SYTL2 TIMM50 MTMR12 OR3A2 CDH12 WNT8B RGS20 GAN DLGAP1
HNRNPUL2 PRKRIP1 ZNF234 AKAP5 EDDM3A PYY CCDC144A NKX2-8 ANGPT2 PSG2 IL21R MYCL SLC6A3 CIAO3 GPR161 DNAJA2 DENND2B B3GALT5 ATXN2L TMEM184C SLC39A7 CLSTN3 IL5 KTN1 TEP1
ARL6IP5 CAB39L ARPC2 FEZ2 CDKL1 TAS2R9 PTGS2 FN3K DCC IL17F ATP2B3 RLN1 ARRB1 P4HA1 CABP5 PTCH1 RERE RNF114 FGF8 GFI1B SLC35F5 HAPSTR1 DRC8 PCDHGA11 SERINC3
CREBBP TSPAN15 TNNI3 HTRA1 NOX3 SEMA3D H2BC17 GPR39 DRD1 POU4F3 ATP1B4 AK5 ZNF155 KLHL24 OR2H2 ZFP2 RNF115 NTN3 SACK1E ANO3 EPS8L1 H2BC15 RABL3 TRIM49D2 CNNM4
LMTK2 LAMP1 ARHGAP28 CPLX2 NEUROG2 TMEM123 MPPED2 VANGL1 KRT9 TMEM59 ZXDB ZNF322 VPS39 DAAM1 DNAI2 TBX5 ACTR8 JCAD TMLHE TRIM13 DDIT4 RAC2 ARHGAP35 SCN2B HBP1
ZNF749 SSTR5 COMMD9 ATP6V0D1 H2BC6 TRPC3 MAPRE2 PYGO1 SEPHS2 IGF2R HPCA ATG5 UFD1 GEMIN7 RFX3 SAP30L ATP1B1 GPATCH2L ACOXL MAGEA8 FSTL4 GNAI3 LPAR3 LIMS1 PSEN2
LMBR1L EXOG SCAI RFX7 MALT1 H2AJ RRAGB DYNC2H1 SOX14 MPZL1 EDC3 SPI1 CYP4B1 PTPRU IRX4 UBN1 BTC SLC7A10 CAPN9 HEXIM1 CDC42 TLL1 SYN3 AHNAK GABRD
GAL3ST1 CCNG1 TWF2 WDR33 TGFBR2 SPAG8 PDE12 AKAP6 TEX12 RNF187 TBX6 RUNX3 CDKN2B ITM2C GPR50 OR2J2 HTR2C FPR3 RAD21L1 HSPA4 ZNF37A PLCH1 SRD5A3 GOLGA8F ANKS1B
STMN3 GLRA3 DHX8 SYNPO CFAP43 RBMS2 SYPL1 SOX1 TMBIM1 SLC35A3 PIGC ZNF345 KIAA0232 CRX GP5 ROS1 CWH43 ZNF227 RANBP9 MAST2 KIDINS220 KLHL1 ACAD10 SFRP5 PKIG
ILRUN ELK4 GPATCH8 GORASP2 PELP1 PLEKHA2 PHC3 MFAP3L HDAC2 KITLG KALRN SLC9A2 RLF DNAJB1 ONECUT1 EXD3 DLX6 IL18RAP FGFR2 DHX35 COX7A2L NR2C2 CDH8 PRRG4 OPRK1
IFRD1 CD160 ZCCHC14 F11R MS4A12 THSD1 TACR1 HOXD10 RAB4A PPP4R3B PLEKHO1 CACNA1C SORBS3 VEZT COL4A1 KAT6B DSE CCDC88C RPUSD2 AKAP13 CHD6 MARK4 ZNF254 FBRS EMC10
MOCS1 SLC24A1 STXBP6 ASIC2 FBXO34 ATP6V0C MAGI1 KLHL7 CD22 GNGT1 CLDN8 GOLGA6B XRCC1 NSMAF ANP32D QSER1 TCEA2 NFKBIL1 SDK2 HTR5A RAG2 TUT4 CABP2 TPD52L2 WNT1
PPP1R2C MTSS2 PAPOLB SPCS2 EXO5 BBC3 MYL7 TNF CA4 FRMD4B ZNF646 MTRF1L HOXA4 AFDN MED9 PPARD YY1 CFAP68 ADAMTS20 PIWIL1 TFDP3 SGTA NECTIN1 PCDH7 SMIM29
NRDE2 PCDHGA9 BMP3 XPNPEP3 HLA-DMA MYO1D ARHGEF17 MAP4 H2AC19 GPR63 LRRTM4 RAVER2 AKIP1 SPTLC2 IL9 FOXE3 C6orf89 ZSCAN12 ICAM5 CNPY4 LIFR TMEM127 MAGIX HYAL4 UNC119B
HOXD3 POU1F1 DRD3 TWSG1 TRIM56 LYN CCDC106 RFXAP COQ8B BSN CLCN4 PGCKA1 SERPINH1 MROH9 KIR3DL3 WDR26 EDN1 FOXD3 MORF4L1 CNTNAP3B PTPN6 ZNF668 MRE11 CREG1 NDUFA5
ZNF350 ABCA12 CABP1 MMP25 CACYBP PLEKHF2 EXT1 PTTG1IP GPR6 PACS1 CNPY3-GNMT H1-2 MCOLN3 CYTH3 SLC11A2 PLCL2 DMRT1 EHF OPN1MW3 TBX1 SORCS3 ZNF214 PPARA CNKSR2 MC3R
ZMYM6 UBXN1 SUMO1 NIPAL3 CAMK4 PACC1 ZNF585B CUX2 TRAF6 USP24 EMC3 ELOVL4 CRELD1 OTUB2 RBM8A NKAIN1 DENND2A YIF1B ADGRD2 PTGDR2 ZBP1 GRID1 SLC6A9 CCL24 TXNRD2
ATG10 ZNF780B SNW1 NRP1 LGALS9C ZW10 RHOG HCRTR1 SEPTIN5 ZNF711 DOC2B WBP11 VENTX GIT2 ADRB1 KRTAP9-9 NPHP1 PI3 ALOX12B MMADHC ZNF471 MCHR1 GPRC5B GPC5 NRXN3
MMP2 SMNDC1 ERMAP RNF144A YPEL1 MXI1 ETV2 CHD9NB NEUROG3 ST13 FOXF2 FLT3LG IGF1R CCNB1IP1 PGM5 TNKS CYP2A13 IQSEC1 PAFAH1B1 ZMYM5 KIFAP3 NRBP1 MCF2L2 NUCB2 MSMB
OR3A1 RNF103-CHMP3 COPS7B PMCH FEZF2 ATXN3 RAB40A CTDSP2 OR7C1 SERGEF KCNIP2 AUP1 PDE2A TSPAN3 TNFRSF9 LRRC42 CACNA2D3 UQCRC2 LMAN1L MYZAP ELAC1 MRTFA PCGF1 KCNH6 OPN1SW
PLA2G4A KCNK2 EFNB3 GPBP1L1 PLAAT2 CUL3 CHRFAM7A ARL15 LARP6 POLH SDCBP CCDC30 CRYBA1 ADH5 PIGU GRWD1 RFPL1 RXFP3 MED25 IL7R CNGB1 OLR1 GADD45B AMOT SLC30A10
GLP2R IL4 VPS37C GATA6 TGFB1 EFNA2 PRLH PHF3 OR2B2 GDAP2 ZBTB33 KERA AREL1 GZMM TIGD6 VGLL1 TCF25 RGS12 PIK3CB AMPD2 COQ8A ISOC1 KLRC4 LOC124906741 TFR2
BSG LOC128966601 LRP12 MYO15A CHRNB4 PCBP2 CCDC186 NHLH2 OR2W1 HRK CGB8 IL36RN GRIN2B DCAF13 MGST3 HSF1 EXPH5 MNAT1 RTP4 ZBTB39 PAQR5 HCN4 NCKAP1 DOCK3 ZNF205
UBE2G1 UFC1 PRKCE LMO2 STARD8 CYTIP DOCK10 MTMR2 SLC25A30 ANKRD44 H3C7 RAB27B CUL2 RYBP RAB30 ZNF813 HHLA2 ARFGEF1 ZNF549 SH3BP5 TMEM35A H2AC25 CATSPERH NBR1 ZC3H7A

Decreased expression (549):
SLC2A6 GALE ANKRD10 STUB1 ZDHHC6 C2CD5 ETFB CNDP2 ABCB6 MYC CDC20 TIMM9 MELK PLEKHJ1 MRPL12 PYCR1 UBE3C MRPS16 PLS1 ASCC3 TCERG1 DUSP6 PPP2R3C TRIB1 TLCD3A
IER3 TUBB6 ARFIP2 SUV39H1 RUVBL1 POLR2I CDK4 PCK2 INTS3 NLRP2B PIK3R4 MRPS2 TLR4 CCDC86 HMGA2 ELAC2 SLC25A13 PSRC1 PSMG1 RSU1 TSPAN4 SLC5A6 RXYLT1 FAM216A LSM6
DSG2 CETN3 HEATR1 CCNA2 ADO NUP85 CDK1 TCFL5 PAFAH1B3 SKIC2 KIF14 AURKB CHMP4B NFKBIA STK25 UFM1 GNPDA1 ITGAE ST6GALNAC2 ICAM1 AGL UBE2A NT5DC2 STX4 TOP2A
SCCPDH IFRD2 COG4 RRP12 DHX29 NIPSNAP1 SCAND1 PREB FOSL1 PIH1D1 STAMBP RPIA RMI1 POLD4 ENOPH1 CENPX TCTN1 POLE2 NAT9 KEAP1 RPP38 CBR1 TXLNA MYBL2 RFC5
MTG1 ASF1B CPSF4 ZNF593 MTERF3 MRPS7 COQ4 NDUFAF3 ICAM3 ENDOG GLRX MCM10 CD320 ENTR1 DUS1L HERPUD1 OXLD1 POLA1 MSH5 CDC6 CYREN SLC35B1 RRP9 EGR1 NUP62
MTO1 CDC25B DNA2 CPNE3 DCK PMS1 SLC25A10 RAP1GAP NIT1 AKR7A2 ACOD1 ZBTB35 EXOSC8 ATP5MC1 PCNA AKAP8 RELB BIRC5 TFB1M SQSTM1 FABP5 POLR1G AARS1 DECR1 POP5
ACY1 DDB2 NOC3L STX10 TRIP13 ALG6 NCAPG2 POLR3K SPDL1 AK8 SHMT1 PGAM4 FGFR4 POLR2L IPO4 CCDC90B ABCE1 DTYMK KHDC4 RFC4 QTRT1 FARSA AXIN1 SNRNP40 SRRD
RBM15B DAZAP1 PEPD PAM16 JPT1 ASPSCR1 RFC2 PUS1 GALK1 MRPS33 SRMS TMEM147 GEMIN6 PDSS1 UGGT2 PPY ALG5 FOS UQCRQ BCS1L MCTS1 NME1 NUP88 MRPL58 HOOK2
HNRNPAB NACC2 TSEN2 BCCIP THTPA DHRS4 SLC38A10 ENOSF1 WASHC4 CTPS1 MAPK13 CEBPA CDCA8 ERO1A POLE ARHGAP1 RPA3 PFAS SPG11 ATAD3A SEPHS1 PYGL SLC37A4 FIBP CEP55
NPLOC4 ARMCX5 S100A13 NOP2 TIMM10 GCDH ZNF586 SPOUT1 HEBP1 MACF1 SNF8 SERPINE2 TDP1 NEK4 EMC9 CASP8AP2 DDX56 METTL1 ACOX1 ZMIZ1 MDC1 SACS FPGS NDUFAF1 MRPS31
TBCCD1 GMPPB AKAP11 MYG1 HACD1 MEA1 TRMT2A MPV17 COPS7A DPM2 TIMM17B PDCD11 SRP54 EBNA1BP2 PLAAT3 MUS81 PXMP2 HSPA14 LONP2 CDK5RAP3 PRR3 MEN1 AGAP4 PLS3 TPK1
VCAN ZNF692 ASL PRMT3 B3GAT3 GTF3A GEMIN4 SLC25A11 ICAM2 RUVBL2 NPM3 GSTZ1 FASTK VARS1 MSRB1 HJURP GTPBP3 AP1AR SLC50A1 CAPRIN2 TUBG1 PYROXD1 SUPT20H TMEM208 WSB2
MICU2 MAT2A YARS1 GYS1 GPS1 PPIP5K2 ATP5PD TRAPPC4 RNF128 MRPS17 ZBED5 ANKRD17 RAB20 MED13 NCLN PRPF4 ACYP1 TIMM23 ACP6 YKT6 MDN1 BLM PILRB AMDHD2 PAXIP1
SOX4 TMCO6 MRTO4 BAX TEX30 AK6 UBA1 ATXN2 GATM FIS1 CUTC NHP2 TIPIN FTSJ1 AZIN2 TBC1D10C RSAD1 VMP1 SSBP1 DDX11 CHST2 CSTF3 SEH1L SLIRP LBHD1
FLOT1 ABHD6 LCMT2 EIF2B5 APEH CDK2 LIF TNNC1 PAGR1 REXO4 TARS1 EXO1 ARHGAP5 LACTB2 FN3KRP HELZ PARP4 U2SURP HADH RIOX1 APEX2 PUS7 IBTK HSD17B8 SNAPC1
RMDN1 HYI TRMT61B TPGS1 HAUS7 AGA GLOD4 SIVA1 COQ3 SECISBP2 FEN1 UCHL3 SPINK2 DHFR MRPL3 WDR43 DPP8 DVL1 COA4 MRPL23 ITPA TERF2 PPARG PHC2 FAM222B
MINDY1 TEDC2 ZNF302 ABHD14A BORA LOC128031832 CDC7 P4HB APBB3 PAICS NSMCE4A TMEM38B ACADM ZPR1 PLIN3 CCNB1 PPP1R14B BYSL SRSF2 LUM GPN3 ENTPD6 NDUFS7 SPTAN1 GSTM5
AGMAT TSC1 PLSCR1 USP20 FAAP100 CCP110 DCPH1 URM1 BOLA2B SMPD2 GAA MYLK TBP GMPPA CEP85 TIMM8B MSANTD2 SMG9 CHUK DAPL1 ASF1A IMPDH2 CAPN10 PFKP DNPH1
DPY19L1 TP53BP1 RWDD2B RBKS ASPM KCNJ16 GFUS EXOSC5 PLGRKT MCUB UMPS SLC16A6 KYAT1 PGPEP1 ZWILCH NDUFB1 PURA PHF11 TMA16 CLBA1 SSNA1 PCYT2 NOP16 CYBC1 NOL8
NOP56 ARAF ZDHHC24 LSM5 JADE1 CDPF1 ARMCX3 MZB1 TRMT13 RAB32 G0S2 ITPRID2 ARID5B MRPL17 SIGMAR1 MSN EEF2KMT FANCI TRIM9 NLE1 SERPINA2 EIF2B4 PA2G4 CAAP1 CEP83
LOC128966622 VRK3 SLC25A46 EIF6 ZEB2 PLCB3 GLB1L APBA3 INTS6 SEC16A ABCA5 SRSF7 MSTO1 IFT88 GPX4 FKBP11 TRIP6 MRGBP ERLIN1 ERAL1 HTRA2 CERS1 FASTKD3 RABGEF1 CD40LG
NUP42 BBS1 PHYH GNA14 DHRS2 DDX46 PEX12 TG AIMP2 MRPL57 CHEK1 OIP5 SOAT2 LOC128966597 KRT76 PECR CARD8 CFP ZBTB24 CIDEB RPAP1 NELFB LYPLA2 NDUFA3
